CPC004 VCAP 6H-promazine hydrochloride-10.0
Homo sapiens, Enrichr library LINCS L1000 Chem Pert

Set type: genes differentially expressed after treatment with a drug or compound
Resource: https://clue.io/

Up-regulated or higher (58):
- CLCN7 (Cl-/H+ antiporter 7)
- EIF5A (eukaryotic translation initiation factor 5A)
- MSH6 (mutS homolog 6)
- SFI1 (SFI1 centrin binding protein)
- ITGBL1 (integrin subunit beta like 1)
- NOTCH1 (notch receptor 1)
- DTNA (dystrobrevin alpha)
- ARHGAP28 (Rho GTPase activating protein 28)
- DIMT1 (DIM1 rRNA methyltransferase and ribosome maturation factor)
- RNF19A (ring finger protein 19A, RBR E3 ubiquitin protein ligase)
- DLGAP1 (DLG associated protein 1)
- CDC25B (cell division cycle 25B)
- DNAJC6 (DnaJ heat shock protein family (Hsp40) member C6)
- KRIT1 (KRIT1 ankyrin repeat containing)
- CCDC144A (coiled-coil domain containing 144A)
- ST8SIA3 (ST8 alpha-N-acetyl-neuraminide alpha-2,8-sialyltransferase 3)
- AKR1C3 (aldo-keto reductase family 1 member C3)
- PTGDR (prostaglandin D2 receptor)
- HBB (hemoglobin subunit beta)
- GNB5 (G protein subunit beta 5)
- CA12 (carbonic anhydrase 12)
- ARHGAP32 (Rho GTPase activating protein 32)
- BATF (basic leucine zipper ATF-like transcription factor)
- GMNN (geminin DNA replication inhibitor)
- CLTA (clathrin light chain A)
- ITGB2 (integrin subunit beta 2)
- CACYBP (calcyclin binding protein)
- FN1 (fibronectin 1)
- EP400 (E1A binding protein p400)
- DSG2 (desmoglein 2)
- TCP10L3 (t-complex 10 like 3 (pseudogene))
- ACSF2 (acyl-CoA synthetase family member 2)
- CIZ1 (CDKN1A interacting zinc finger protein 1)
- ZNF629 (zinc finger protein 629)
- TWF2 (twinfilin actin binding protein 2)
- CLEC7A (C-type lectin domain containing 7A)
- ANXA11 (annexin A11)
- CDS2 (CDP-diacylglycerol synthase 2)
- ARHGAP33 (Rho GTPase activating protein 33)
- JAK3 (Janus kinase 3)
- CASP6 (caspase 6)
- OAT (ornithine aminotransferase)
- CEP72 (centrosomal protein 72)
- NAXD (NAD(P)HX dehydratase)
- GYG2 (glycogenin 2)
- HAVCR1 (hepatitis A virus cellular receptor 1)
- ITGB3 (integrin subunit beta 3)
- MACF1 (microtubule actin crosslinking factor 1)
- LAMP2 (lysosome associated membrane protein 2)
- CLCNKB (chloride voltage-gated channel Kb)
- APOC1 (apolipoprotein C1)
- P2RY2 (purinergic receptor P2Y2)
- TCF20 (transcription factor 20)
- CDC14A (cell division cycle 14A)
- BUB1 (BUB1 mitotic checkpoint serine/threonine kinase)
- CHRDL1 (chordin like 1)
- CSNK1A1 (casein kinase 1 alpha 1)
- CBFA2T2 (CBFA2/RUNX1 partner transcriptional co-repressor 2)

Down-regulated or lower (43):
NR4A2, ZNF862, APOC4, COL8A1, AVL9, PHC1, NEU2, KIF22, CHRNG, EP300, APOOL, ZNHIT3, CPNE3, ZNHIT2, ZYX, DAXX, ZNF79, AFF1, ZSCAN12, SEC63, IPO7, APOE, DIAPH2-AS1, APOA1, ZNF10,
BRCA2, BNC2, ANKRD12, ZNF787, ZSCAN16, ZNHIT6, CEP135, ASGR2, SATB1, CD47, CYLD, CLN3, NALF2, ZZEF1, ZNF783, REX1BD, CD81, CMPK1
